Organism: Homo sapiens
Source: Enrichr library LINCS L1000 Ligand Perturbations
Set type: genes differentially expressed after treatment with a ligand
Resource: https://clue.io/

Up-regulated or higher (156):
ABCC5, ACACA, ACAT2, ACKR3, ADD3, AGR2, AK1, AK4, AKR1C1, AKR1C2, ALDH5A1, AMIGO2, ANKRD10, AQP4, ATG3, ATP2B1, BASP1, BMP2, C6orf62, CADM1, CASP7, CD44, CD58, CD69, CD9,
CDH2, CDH6, CDK12, CDKN1B, CFH, CHCHD7, CHN1, COCH, CRIP1, CRIP2, CST3, CST7, CWC25, CX3CR1, CYP4B1, DAZAP2, DCXR, DHRS11, DKK1, DKK4, DNAJC12, EFNB2, ELOVL2, ENO1, EVL,
EYA2, F13A1, F3, FADS1, FBLN1, FCGBP, FGL2, FOLR1, FST, FTH1, GAD1, GFAP, GLUL, GPM6A, GPX2, GSTM3, GSTT1, HAUS2, HRH1, HSPA8, IFI27, IFITM1, IFITM2, IGFBP4, IL1R2,
JUNB, KLF4, KRT13, KRT5, LASP1, LBH, LGALS3, LOC440434, LRRC17, LYPD1, MAFF, MAP1B, MARCKS, MDK, MED1, MSX1, MYLIP, NEDD9, ODC1, P2RY14, PCGF2, PFKL, PIP4K2B, PKIA, PKM,
PLA2G2A, PLAC8, PLAT, PLOD2, PLXNA1, PODXL, PPP1R15A, PPP2R3C, PRF1, PSMB3, PTGS2, PUF60, QPRT, RCN1, REEP1, RNASET2, RNF167, RPL23, RPP40, S100A2, SCML1, SDC2, SFN, SFTPC, SLC15A2,
SLC1A3, SLC20A1, SLC25A14, SLC26A2, SLC35A5, SLC4A4, SLC75A1, SMA4, SNORA21, SPEN, ST3GAL5, SULT1A1, SUMO3, TFPT, TFRC, TIAM1, TIMM22, TMEM100, TMEM9B, TNFSF10, UBL3, UPK1B, VSIG4, WSB2, YWHAB,
ZIC1, ZMYND8, ZNF160, ZNF331, ZNHIT3, ZSCAN18

Down-regulated or lower (153):
ACAA2 ACOX2 AGTPBP1 ALB ALDH1A3 ANO1 ARPP19 AZGP1 B4GALT6 BBOX1 BTG2 CA12 CALD1 CAMK2N1 CAV1 CAV2 CCN2 CCND2 CD55 CD93 CDC42 CDC42EP3 CEACAM8 CEP57 CES1
CLDN3 COL10A1 COL11A1 COL1A1 COL2A1 COL4A3 CUX2 CXCL10 CXCL13 DAPK1 DEFA4 DEFB1 DEGS1 DEPTOR DIAPH2 DNAJB6 DSG1 EIF5A ENPEP EPAS1 F5 FERMT2 FHL1 FILIP1L FLNB
GAL GLRX GNAS GOLGA8B GOLM1 GRHPR GSTA1 GULP1 HGSNAT HLA-DPA1 HMG20B HOPX HSD17B6 HTR2B HYAL1 IGFBP7 IMPA2 IPO13 ITGA6 JUN KCTD3 KLHL9 KLK5 KRT1 KRT6B
LDB2 LEFTY1 LORICRIN MAGEA3 MAGEA6 MDFIC ME2 MED14 MEF2C MEX3D MFAP5 MFSD12 MKNK2 MMP9 MS4A3 MSH6 MSN MT1E MT1G MYO1D MZB1 NEBL NIBAN1 NOX4 NPEPL1
NPTX2 NQO1 NQO2 NR2F2 OGN OLFM4 OSBPL10 OSBPL1A PAGE4 PDGFC PDZK1IP1 PHACTR2 PLAGL1 PLCL1 PLN PNRC1 PPL PROCR PRUNE2 PTEN PTGIS PTPRO QPCT RGS5 RNF128
SAV1 SCGB1D2 SCNN1A SEC14L1 SEPTIN10 SERPINB7 SEZ6L2 SFRP1 SFRP4 SH3BGRL SHB SHC1 SLC3A1 SPRED2 ST3GAL6 STK26 STON1 SVIL TCF3 TCF7L2 TES TFPI2 THSD7A TM4SF1 UBE2J1
VCAN VPS13C WASHC4

Gene list: IL4-MCF7
